Organism: Homo sapiens
Source: Harmonizome dataset LINCS L1000 CMAP Signatures of Differentially Expressed Genes for Small Molecules
Set type: small molecule perturbation
Association: gene-small molecule associations by differential expression of gene following small molecule perturbation
Measurement: gene expression by L1000 assay

Increased expression (82):
1060P11.3, ACSL1, ADAMTS1, AMD1, AQP3, ASS1, CDK19, CEBPD, CLEC3B, COMP, CPM, CRISPLD2, CSTA, CTDSPL, DCN, DDIT4, DEPP1, DNAJB1, DPP4, DUSP1, EFNB2, FKBP5, GADD45B, GLRX, GLUL,
GUCY1A1, HEY1, HLA-DQB1, HS3ST2, IGF2BP2, IGKC, INHBA, ITGBL1, KLF2, KLF6, KLF9, KRT14, KRT17, KRT5, LPL, MAFB, MAOA, MAOB, MCL1, MFAP5, MYO1B, NFKBIA, NPR3, NRGN, PDK4,
PDLIM1, PECAM1, PER1, PPL, PRKAR2B, PRKCD, PTPN12, PXDN, RBM47, RGS1, RGS2, RHOB, S100A2, S100A8, S100A9, SERPINE1, SERPING1, SFTPB, SGK1, SIRT3, SLA, SLC31A2, SLPI, TAGLN2, TCTA,
TIMP3, TMEM45A, TMT1A, TSC22D3, TSPAN13, ZBTB16, ZFP36

Decreased expression (63):
GDF15, IGFBP3, ADCY1, SMAD3, TXNL4B, ARL4C, GABRE, AMIGO2, PDE4B, DMAC2L, LEF1, TOX3, CBR3, CLU, SYNJ2, PBX1, DEFA5, MMP12, MACF1, EPHB2, ALDH1A1, TMEM14B, RELB, PNMA8A, TFF3,
RRS1, LBH, SOX9, STK32B, ASCL1, DOCK10, MAGEA6, OLFM4, LTB, CXCL8, CEACAM5, DEFB1, DUSP4, ID4, MAGEA3, SFRP1, GALNT12, CCL2, PTGS2, MARCKS, ADAMDEC1, IER3, ALDH3A1, NQO1, ESR1,
ADAM19, NR0B1, SLC7A11, TGFBI, PRAME, RAP1GAP, GPX2, TRIM2, HHEX, MID1, NTS, LRP8, FOSL1

Gene list: BRD-A15297126_FLUOCINONIDE_A549_6.0_h_10.0_um
